Organism: Homo sapiens
Source: Harmonizome dataset Carcinogenome Chemical Perturbation Carcinogenicity Signatures
Set type: small molecule perturbation
Association: gene-small molecule perturbation associations by differential expression of gene following small molecule perturbation
Measurement: gene expression by L1000 assay

Increased expression (20):
ABCC5 MAMLD1 MAP7 ZNF589 MLLT11 CSK UBQLN2 PLSCR1 MYLK CBR3 VPS28 CYCS RELB PLSCR3 STXBP2 RRS1 CHMP6 MSRA HOXA10 IKZF1

Decreased expression (14):
- CDC20 (cell division cycle 20)
- ST6GALNAC2 (ST6 N-acetylgalactosaminide alpha-2,6-sialyltransferase 2)
- ZNF586 (zinc finger protein 586)
- CNDP2 (carnosine dipeptidase 2)
- OXA1L (OXA1L mitochondrial inner membrane insertase)
- KDM3A (lysine demethylase 3A)
- NFKBIA (NFKB inhibitor alpha)
- HSD17B11 (hydroxysteroid 17-beta dehydrogenase 11)
- REEP5 (receptor accessory protein 5)
- IARS2 (isoleucyl-tRNA synthetase 2, mitochondrial)
- LDHD (lactate dehydrogenase D)
- SNX11 (sorting nexin 11)
- XPO4 (exportin 4)
- WASHC4 (WASH complex subunit 4)

Gene list: CRCGN014_HEPG2_3H:N21
disodium 2-({4-[ethyl(3-sulfonatobenzyl)amino]phenyl}{4-[ethyl(3-sulfonatobenzyl)iminio]-2,5-cyclohexadien-1-ylidene}methyl)benzenesulfonate 20.68 um perturbation at 3 h in HEPG2 (Carcinogenome)
